Organism: Homo sapiens
Source: Enrichr library LINCS L1000 Chem Pert
Set type: genes differentially expressed after treatment with a drug or compound
Resource: https://clue.io/

Up-regulated or higher (39):
AASS, ADAMTS8, ADD3, ADH5, AKT1, APMAP, ARHGAP19, ARHGAP22, ASPH, ATP6V0E1, BTBD3, CACNG5, CALM1, CCDC144A, CCDC81, CDC14B, CDKN2D, COCH, COLGALT2, ENPP1, GADD45B, GAS8-AS1, GRN, HEBP1, HLA-DRA,
HLF, HLTF, HTR3A, INTS3, LHX2, LSM14A, PLEKHH3, PLS1, PRRC2C, ST7, TCP11L1, TMEM230, TNFAIP8, VPS26C

Down-regulated or lower (5):
- CIB2 (calcium and integrin binding family member 2)
- AGRN (agrin)
- DOCK6 (dedicator of cytokinesis 6)
- KIAA0509
- HSPH1 (heat shock protein family H (Hsp110) member 1)

Set: CPC012 PC3 24H-BRD-K58972465-10.0
